# Fostamatinib (disodium hexahydrate)_NCI-H2122

Organism: Homo sapiens
Source: Harmonizome dataset Tahoe Therapeutics Tahoe 100M Perturbation Atlas
Set type: drug perturbation
Association: gene-drug perturbation associations by differential expression of gene following drug perturbation
Measurement: gene expression by RNA-seq

Fostamatinib (disodium hexahydrate) perturbation in NCI-H2122 cell line (Tahoe Therapeutics)

Increased expression (100):
STC1, PTMA, TPT1, KLF6, PTPN12, PDE10A, PRKCSH, N4BP1, RPS3, MAP3K2, MKLN1, RPL37A, ELL2, YEATS2, CBFA2T2, STEAP4, NKTR, NCKAP1, CDK6, CHD1L, RFX7, SYT1, CDH11, ARID4B, GNAS,
TMEM65, NPEPPS, RIOK3, PDS5B, TFG, OXR1, SH3KBP1, RBM15, IGF2, MEIS2, NKD1, ANKIB1, HELZ, RPL37, HIF1A, ETNK1, PCCA, NUCKS1, CEP95, SOX4, AP3B1, S100A6, NEK7, CTNND1, MTUS1,
RPS23, YAP1, H3-3B, SAMD4A, TNFRSF10B, PDCD10, RSRC1, WSB1, TAF15, PNISR, FNDC3A, GPBP1, EIF1, GCC2, RPS19, KDM2A, DCBLD2, RPLP1, NDFIP1, EIF2S2, TXNIP, UBR5, DDX1, CCNL1, TCF12,
RACK1, RAB8B, HSP90AA1, TPD52, ATP2C2, FTL, KRT8, MCL1, RBFOX2, MYO6, MBNL2, GPRC5A, CD55, CSNK1A1, BASP1, NAMPT, PDS5A, PRPF40A, ATP13A3, RAD21, TMEM123, PLCB1, CTNNA1, RSF1, BCAS3

Decreased expression (100):
LAMB3 MYO1E SPAG9 ENO1 SEMA3C ANXA2 ASPH TJP1 HSP90B1 TXNRD1 CD44 KTN1 EGR1 IFIT2 LMO7 KRT17 MSN SLTM RICTOR VIM FNDC3B IFIT3 LDHA IGF2BP2 GSK3B
PARD3 PKM TIMP2 CUX1 SMYD3 BRIP1 FMNL2 TTC3 RIGI EGFR MXD1 TNPO1 COPA SETX ZC3HAV1 GRB10 ISG15 RABGAP1L AK1 CHD1 ARHGAP21 ZCCHC7 ZFP36L1 SRP54 RABGEF1
HNRNPC LSAMP QKI TTC17 SOD2 SCD TRIP12 NBAS PABPC1 RAB10 EIF3H EIF3A PAFAH1B1 SBF2 GOLGA4 AFF1 EIF4G2 SON AHNAK FOXP1 BRWD1 HSPA5 GCLC DENND4A DPYD
ARID1B BAIAP2L1 RND3 PDE4D SEPTIN9 ZXDC DOCK4 ADAM10 BZW1 MAP4K4 MAST4 MARCHF6 EXOC6B COL6A3 EXOC4 UAP1 VCL BIRC6 ATP2B1 LSM14A FRYL MACC1 DNAJC5 POTEF MORF4L2
